Gene list: Cysteamine (hydrochloride)_CFPAC-1
Species: Homo sapiens
Database: Harmonizome dataset Tahoe Therapeutics Tahoe 100M Perturbation Atlas
Description: Cysteamine (hydrochloride) perturbation in CFPAC-1 cell line (Tahoe Therapeutics)
Set type: drug perturbation
Association: gene-drug perturbation associations by differential expression of gene following drug perturbation
Measurement: gene expression by RNA-seq

Increased expression (100):
- GAPDH (glyceraldehyde-3-phosphate dehydrogenase)
- FTH1 (ferritin heavy chain 1)
- TGM2 (transglutaminase 2)
- IGFBP3 (insulin like growth factor binding protein 3)
- APOL1 (apolipoprotein L1)
- MT2A (metallothionein 2A)
- KRT19 (keratin 19)
- FNDC3B (fibronectin type III domain containing 3B)
- APLP2 (amyloid beta precursor like protein 2)
- SERPINA1 (serpin family A member 1)
- IFI27 (interferon alpha inducible protein 27)
- SMAD3 (SMAD family member 3)
- HLA-A (major histocompatibility complex, class I, A)
- PITPNC1 (phosphatidylinositol transfer protein cytoplasmic 1)
- B2M (beta-2-microglobulin)
- SERPINB1 (serpin family B member 1)
- LAMA4 (laminin subunit alpha 4)
- ITGA2 (integrin subunit alpha 2)
- LCN2 (lipocalin 2)
- PFKFB3 (6-phosphofructo-2-kinase/fructose-2,6-biphosphatase 3)
- P4HB (prolyl 4-hydroxylase subunit beta)
- EFNA5 (ephrin A5)
- NDRG1 (N-myc downstream regulated 1)
- SPTBN1 (spectrin beta, non-erythrocytic 1)
- LOC112694756 (uncharaterized LOC112694756)
- SGMS2 (sphingomyelin synthase 2)
- VEGFA (vascular endothelial growth factor A)
- MYO1E (myosin IE)
- PPARD (peroxisome proliferator activated receptor delta)
- RAD51B (RAD51 paralog B)
- RNF213 (ring finger protein 213)
- H1-0 (H1.0 linker histone)
- CSTB (cystatin B)
- SEPTIN9 (septin 9)
- MCL1 (MCL1 apoptosis regulator, BCL2 family member)
- LOC102724023 (glutamine amidotransferase class 1 domain containing 3B)
- C3 (complement C3)
- EPAS1 (endothelial PAS domain protein 1)
- EGR1 (early growth response 1)
- RPS6 (ribosomal protein S6)
- HLA-B (major histocompatibility complex, class I, B)
- ELF3 (E74 like ETS transcription factor 3)
- JUP (junction plakoglobin)
- PPDPF (pancreatic progenitor cell differentiation and proliferation factor)
- DOCK5 (dedicator of cytokinesis 5)
- NCOR2 (nuclear receptor corepressor 2)
- GRB10 (growth factor receptor bound protein 10)
- CD55 (CD55 molecule (Cromer blood group))
- ITGA3 (integrin subunit alpha 3)
- MUC1 (mucin 1, cell surface associated)
- ISG15 (ISG15 ubiquitin like modifier)
- TMEM51 (transmembrane protein 51)
- PLEC (plectin)
- TMC5 (transmembrane channel like 5)
- TINAGL1 (tubulointerstitial nephritis antigen like 1)
- DUSP5 (dual specificity phosphatase 5)
- CMIP (c-Maf inducing protein)
- FTL (ferritin light chain)
- AGRN (agrin)
- CD74 (CD74 molecule)
- TNFRSF6B (TNF receptor superfamily member 6b)
- CAMK1D (calcium/calmodulin dependent protein kinase ID)
- ARHGAP26 (Rho GTPase activating protein 26)
- SLC2A1 (solute carrier family 2 member 1)
- PTPN14 (protein tyrosine phosphatase non-receptor type 14)
- FHL2 (four and a half LIM domains 2)
- IFIT2 (interferon induced protein with tetratricopeptide repeats 2)
- TBC1D8 (TBC1 domain family member 8)
- CP (ceruloplasmin)
- SLCO4A1 (solute carrier organic anion transporter family member 4A1)
- ECE1 (endothelin converting enzyme 1)
- HSPG2 (heparan sulfate proteoglycan 2)
- BCL2L1 (BCL2 like 1)
- HIVEP2 (HIVEP zinc finger 2)
- STAT3 (signal transducer and activator of transcription 3)
- ZMIZ1 (zinc finger MIZ-type containing 1)
- MT1E (metallothionein 1E)
- CIB1 (calcium and integrin binding 1)
- FOSL1 (FOS like 1, AP-1 transcription factor subunit)
- ADAM28 (ADAM metallopeptidase domain 28)
- MX2 (MX dynamin like GTPase 2)
- ATP2B4 (ATPase plasma membrane Ca2+ transporting 4)
- MX1 (MX dynamin like GTPase 1)
- NOTCH2 (notch receptor 2)
- GPRC5A (G protein-coupled receptor class C group 5 member A)
- FHIP1A (FHF complex subunit HOOK interacting protein 1A)
- SHB (SH2 domain containing adaptor protein B)
- FOS (Fos proto-oncogene, AP-1 transcription factor subunit)
- ZSWIM6 (zinc finger SWIM-type containing 6)
- STC1 (stanniocalcin 1)
- CD44 (CD44 molecule (IN blood group))
- NPAS2 (neuronal PAS domain protein 2)
- MAP4K4 (mitogen-activated protein kinase kinase kinase kinase 4)
- DEPP1 (DEPP autophagy regulator 1)
- TXNIP (thioredoxin interacting protein)
- SACK1A (scaffolding CK1 anchoring protein A)
- LRRFIP1 (LRR binding FLII interacting protein 1)
- HILPDA (hypoxia inducible lipid droplet associated)
- RPS2 (ribosomal protein S2)
- BRD2 (bromodomain containing 2)

Decreased expression (100):
FUT8 TMSB4X HSPA5 TMSB10 UBC SEMA3A PTMA ITGB1 MMP7 F3 KDM3A BCAT1 SLC5A3 PGK1 PICALM ARL6IP1 LMO7 ITPRID2 HNRNPU CALM2 ATP1B1 SLC25A36 INPP4B HIF1A ACTG1
NPM1 ASPH TMEM123 RBM39 TRIO FLNB AHNAK RPS27A FRMD5 CLIP4 RASAL2 SCD CANX PLAU NAMPT CTNNA1 HSP90B1 OGA JMJD1C ADAM9 PTTG1IP HSP90AB1 PDLIM5 CXCL8 AP3B1
COG5 KANSL1 SPAG9 GFPT1 NIPBL ERBIN RPS24 MARCHF6 PJA2 ALCAM KLF6 NT5C2 DTNA EPCAM TPM1 IRF6 SNAPC1 LAMC2 NPEPPS PDIA4 IER3 EREG SLC7A11 FMNL2 WIPF2
TM9SF3 CAP1 GSK3B RTN4 CDK6 ARHGAP29 NCKAP5 RRBP1 HNRNPA2B1 ZFAND3 MYO6 SPDYA MACC1 KMT2C INSIG1 FBXW7 MCTP1 STRN3 ACSL4 USP15 EIF4A2 USP53 CLTC CALR MAP4K3
